Abemaciclib_Hs 766T
Homo sapiens, Harmonizome dataset Tahoe Therapeutics Tahoe 100M Perturbation Atlas

Abemaciclib perturbation in Hs 766T cell line (Tahoe Therapeutics)

Set type: drug perturbation
Association: gene-drug perturbation associations by differential expression of gene following drug perturbation
Measurement: gene expression by RNA-seq

Increased expression (100):
- SERPINE2 (serpin family E member 2)
- NRIP1 (nuclear receptor interacting protein 1)
- KIAA1217 (KIAA1217)
- ALCAM (activated leukocyte cell adhesion molecule)
- PTK2 (protein tyrosine kinase 2)
- ABTB2 (ankyrin repeat and BTB domain containing 2)
- PODXL (podocalyxin like)
- KCNMA1 (potassium calcium-activated channel subfamily M alpha 1)
- ATP2B1 (ATPase plasma membrane Ca2+ transporting 1)
- RAI14 (retinoic acid induced 14)
- ATF4 (activating transcription factor 4)
- DNAJC3 (DnaJ heat shock protein family (Hsp40) member C3)
- HIVEP2 (HIVEP zinc finger 2)
- PHLDB2 (pleckstrin homology like domain family B member 2)
- TP63 (tumor protein p63)
- CASK (calcium/calmodulin dependent serine protein kinase)
- FNDC3B (fibronectin type III domain containing 3B)
- HM13 (histocompatibility minor 13)
- LUZP1 (leucine zipper protein 1)
- F3 (coagulation factor III, tissue factor)
- GARS1 (glycyl-tRNA synthetase 1)
- HERC4 (HECT and RLD domain containing E3 ubiquitin protein ligase 4)
- ADAMTS16 (ADAM metallopeptidase with thrombospondin type 1 motif 16)
- GNPDA1 (glucosamine-6-phosphate deaminase 1)
- KMT2E (lysine methyltransferase 2E (inactive))
- NAB1 (NGFI-A binding protein 1)
- SLCO1B3-SLCO1B7 (SLCO1B3-SLCO1B7 readthrough)
- ATP13A3 (ATPase 13A3)
- RBMS3 (RNA binding motif single stranded interacting protein 3)
- PMM2 (phosphomannomutase 2)
- GOLGA4 (golgin A4)
- RPL3 (ribosomal protein L3)
- RALY (RALY heterogeneous nuclear ribonucleoprotein)
- MCL1 (MCL1 apoptosis regulator, BCL2 family member)
- PDZD8 (PDZ domain containing 8)
- CEMIP2 (cell migration inducing hyaluronidase 2)
- RALGPS1 (Ral GEF with PH domain and SH3 binding motif 1)
- APBB2 (amyloid beta precursor protein binding family B member 2)
- PDLIM5 (PDZ and LIM domain 5)
- ITGA2 (integrin subunit alpha 2)
- CDCP1 (CUB domain containing protein 1)
- MDM2 (MDM2 proto-oncogene)
- COG6 (component of oligomeric golgi complex 6)
- FRMD6 (FERM domain containing 6)
- LOXL4 (lysyl oxidase like 4)
- EPS8 (EGFR pathway substrate 8, signaling adaptor)
- MTSS1 (MTSS I-BAR domain containing 1)
- ARF4 (ARF GTPase 4)
- ITPR3 (inositol 1,4,5-trisphosphate receptor type 3)
- UBE2R2 (ubiquitin conjugating enzyme E2 R2)
- SEMA3C (semaphorin 3C)
- RASAL2 (RAS protein activator like 2)
- MON2 (MON2 regulator of endosome-to-Golgi trafficking)
- SLC35F3 (solute carrier family 35 member F3)
- P4HB (prolyl 4-hydroxylase subunit beta)
- PTGES2 (prostaglandin E synthase 2)
- SS18L1 (SS18L1 subunit of BAF chromatin remodeling complex)
- FNIP1 (folliculin interacting protein 1)
- TAF1D (TATA-box binding protein associated factor, RNA polymerase I subunit D)
- ANGPTL4 (angiopoietin like 4)
- RAB1A (RAB1A, member RAS oncogene family)
- PDGFB (platelet derived growth factor subunit B)
- EXT1 (exostosin glycosyltransferase 1)
- LRRC8B (leucine rich repeat containing 8 VRAC subunit B)
- POFUT4 (protein O-fucosyltransferase 4)
- LAMC2 (laminin subunit gamma 2)
- VTI1A (vesicle transport through interaction with t-SNAREs 1A)
- EIF3A (eukaryotic translation initiation factor 3 subunit A)
- SUCO (SUN domain containing ossification factor)
- FRMD5 (FERM domain containing 5)
- EIF3L (eukaryotic translation initiation factor 3 subunit L)
- SEC24A (SEC24 homolog A, COPII component)
- SOD2 (superoxide dismutase 2)
- USP53 (ubiquitin specific peptidase 53)
- SRP54 (signal recognition particle 54)
- AGO3 (argonaute RISC catalytic component 3)
- PDXDC1 (pyridoxal dependent decarboxylase domain containing 1)
- DPM1 (dolichyl-phosphate mannosyltransferase subunit 1, catalytic)
- PBX3 (PBX homeobox 3)
- NSRP1 (nuclear speckle splicing regulatory protein 1)
- VMP1 (vacuole membrane protein 1)
- PIP4K2A (phosphatidylinositol-5-phosphate 4-kinase type 2 alpha)
- LAMA5 (laminin subunit alpha 5)
- DNAJC5 (DnaJ heat shock protein family (Hsp40) member C5)
- SQLE (squalene epoxidase)
- TBK1 (TANK binding kinase 1)
- CLIP1 (CAP-Gly domain containing linker protein 1)
- PDS5A (PDS5 cohesin associated factor A)
- MTDH (metadherin)
- WDR36 (WD repeat domain 36)
- ARFGAP3 (ARF GTPase activating protein 3)
- HIVEP1 (HIVEP zinc finger 1)
- UNC13B (unc-13 homolog B)
- COPB1 (coat protein complex I subunit beta 1)
- MED13 (mediator complex subunit 13)
- CEMIP (cell migration inducing hyaluronidase 1)
- CTBP2 (C-terminal binding protein 2)
- RPL36 (ribosomal protein L36)
- ANKHD1 (ankyrin repeat and KH domain containing 1)
- CTNNBL1 (catenin beta like 1)

Decreased expression (100):
- CD55 (CD55 molecule (Cromer blood group))
- FLNB (filamin B)
- TIMP3 (TIMP metallopeptidase inhibitor 3)
- NDRG1 (N-myc downstream regulated 1)
- DPYD (dihydropyrimidine dehydrogenase)
- SULF1 (sulfatase 1)
- ITGA6 (integrin subunit alpha 6)
- RICTOR (RPTOR independent companion of MTOR complex 2)
- MYOF (myoferlin)
- IL1RAPL1 (interleukin 1 receptor accessory protein like 1)
- LMO7 (LIM domain 7)
- GPRC5A (G protein-coupled receptor class C group 5 member A)
- CAV1 (caveolin 1)
- FOXO1 (forkhead box O1)
- EMP1 (epithelial membrane protein 1)
- STC1 (stanniocalcin 1)
- POTEF (POTE ankyrin domain family member F)
- FN1 (fibronectin 1)
- PSD3 (pleckstrin and Sec7 domain containing 3)
- RIN2 (Ras and Rab interactor 2)
- PDE4D (phosphodiesterase 4D)
- CD44 (CD44 molecule (IN blood group))
- LDHA (lactate dehydrogenase A)
- MEF2A (myocyte enhancer factor 2A)
- EZR (ezrin)
- OGA (O-GlcNAcase)
- ASPH (aspartate beta-hydroxylase)
- FOXP1 (forkhead box P1)
- NEK7 (NIMA related kinase 7)
- HSPG2 (heparan sulfate proteoglycan 2)
- HSD17B2 (hydroxysteroid 17-beta dehydrogenase 2)
- CUL4B (cullin 4B)
- KRT6A (keratin 6A)
- ANLN (anillin, actin binding protein)
- PRSS23 (serine protease 23)
- ANXA2 (annexin A2)
- ADAMTS6 (ADAM metallopeptidase with thrombospondin type 1 motif 6)
- MAML2 (mastermind like transcriptional coactivator 2)
- ZMYND8 (zinc finger MYND-type containing 8)
- MECOM (MDS1 and EVI1 complex locus)
- KRT17 (keratin 17)
- HIVEP3 (HIVEP zinc finger 3)
- ZC3HAV1 (zinc finger CCCH-type containing, antiviral 1)
- TMSB4X (thymosin beta 4 X-linked)
- SAMD9 (sterile alpha motif domain containing 9)
- DOCK5 (dedicator of cytokinesis 5)
- DDX60L (DExD/H-box 60 like)
- ANXA1 (annexin A1)
- ACTN4 (actinin alpha 4)
- ITGBL1 (integrin subunit beta like 1)
- C4BPB (complement component 4 binding protein beta)
- YBX3 (Y-box binding protein 3)
- MBOAT2 (membrane bound glycerophospholipid O-acyltransferase 2)
- SERINC3 (serine incorporator 3)
- AHNAK (AHNAK nucleoprotein)
- SLC38A2 (solute carrier family 38 member 2)
- UTRN (utrophin)
- BCL2L1 (BCL2 like 1)
- RBM39 (RNA binding motif protein 39)
- DDX60 (DExD/H-box helicase 60)
- CLU (clusterin)
- ATP1B1 (ATPase Na+/K+ transporting subunit beta 1)
- AKAP13 (A-kinase anchoring protein 13)
- PKM (pyruvate kinase M1/2)
- PALLD (palladin, cytoskeletal associated protein)
- CD99 (CD99 molecule (Xg blood group))
- AKAP9 (A-kinase anchoring protein 9)
- BNIP3L (BCL2 interacting protein 3 like)
- PLAT (plasminogen activator, tissue type)
- RIGI (RNA sensor RIG-I)
- WASF2 (WASP family member 2)
- BLCAP (BLCAP apoptosis inducing factor)
- RB1CC1 (RB1 inducible coiled-coil 1)
- B2M (beta-2-microglobulin)
- S100A10 (S100 calcium binding protein A10)
- NRG1 (neuregulin 1)
- TNRC6B (trinucleotide repeat containing adaptor 6B)
- EXOC4 (exocyst complex component 4)
- DIAPH3 (diaphanous related formin 3)
- IGF2 (insulin like growth factor 2)
- ITGB1 (integrin subunit beta 1)
- MARCKS (myristoylated alanine rich protein kinase C substrate)
- TOP2A (DNA topoisomerase II alpha)
- FUT8 (fucosyltransferase 8)
- CD59 (CD59 molecule (CD59 blood group))
- HSP90B1 (heat shock protein 90 beta family member 1)
- CENPF (centromere protein F)
- CRACDL (CRACD like)
- LMNA (lamin A/C)
- PAN3 (poly(A) specific ribonuclease subunit PAN3)
- NUCKS1 (nuclear casein kinase and cyclin dependent kinase substrate 1)
- TGM2 (transglutaminase 2)
- RAD51B (RAD51 paralog B)
- TNS3 (tensin 3)
- PARP4 (poly(ADP-ribose) polymerase family member 4)
- RSF1 (remodeling and spacing factor 1)
- DPYSL2 (dihydropyrimidinase like 2)
- TMSB10 (thymosin beta 10)
- SPAG9 (sperm associated antigen 9)
- ARPC5 (actin related protein 2/3 complex subunit 5)
